Set: CRCGN015_MCF10A_48H:D10
Species: Homo sapiens
Database: Harmonizome dataset Carcinogenome Chemical Perturbation Carcinogenicity Signatures
Description: metronidazole 103.49 um perturbation at 48 h in MCF10A (Carcinogenome)
Set type: small molecule perturbation
Association: gene-small molecule perturbation associations by differential expression of gene following small molecule perturbation
Measurement: gene expression by L1000 assay

Increased expression (3):
CETN3 HBA1 MAP2K5

Decreased expression (10):
- S100A8 (S100 calcium binding protein A8)
- NCK1 (NCK adaptor protein 1)
- RPA3 (replication protein A3)
- VDAC1 (voltage dependent anion channel 1)
- VIM (vimentin)
- ATG3 (autophagy related 3)
- RND3 (Rho family GTPase 3)
- KCNK1 (potassium two pore domain channel subfamily K member 1)
- RBM34 (RNA binding motif protein 34)
- GMCL1 (germ cell-less 1, spermatogenesis associated)
